Set: Genes Up-Regulated In Striatum Of HdhQ175 Mice GSE89505
Species: Homo sapiens
Database: Enrichr library HDSigDB Human 2021
Study: GSE89505
Set type: gene signatures collected for Huntington's disease research
Resource: https://www.hdinhd.org/

Genes (1028):
ARMCX6, CDKN1C, SMTNL2, PAX6, NSL1, CCL4L2, RASSF6, PLA2G4A, NAGK, TAS1R3, H2AC18, H4C6, RUNX2, EDA2R, DYNLT5, VSTM2A, RFX6, CFAP45, ATP6V1A, MGARP, CT55, DLGAP5, ZNF618, EN2, ERICH5,
PIEZO2, DPPA2, GPR21, ZNF333, MROH3P, IFNLR1, DDR1, BFSP1, BAG2, S100A9, SFMBT2, TRMT2B, PCDH11X, AR, SIGLECL1, KBTBD13, MRI1, CATSPERE, DOK6, ADA, CTF1, PCDH18, LARGE2, IRX5, LGALS2,
OLFM5P, CHST8, GREB1, ASB16, ERN2, EVC2, TCFL5, CFAP184, TTF2, HOXA4, SACK1B, ASXL3, RNF43, IGSF3, ASCL1, RAD51, SIAH3, IFIT1, ANXA9, SLPI, ABCA1, MAGEB6, THBS2, CASQ1, EIF2AK2,
COMP, ANKRD45, ULBP3, CCL2, RSAD2, CEP164, DOCK11, GLRA2, SHBG, SLITRK6, RAB9B, CAMK2D, FKBP14, RTP4, ACY3, ESR2, FAAH, SIGLEC6, CD2, IL17B, LRRN1, CD28, MATN2, CNTRL, SLC39A6,
NDST4, H4C3, HOTAIRM1, EVI2B, TBX5, GPRASP2, STIL, PCDHB7, GPR62, BIRC5, GPRASP1, ZBTB7C, LGALS3, UBE2T, TNFRSF13C, KLHL4, HES6, PID1, H2BC5, PDCD1, ZNF557, PCDHB12, SERPINB10, SIGLEC24P, TM4SF5,
LINC01089, ATP10B, SGO1, TMEM255A, KIF4A, KBTBD7, VGLL2, CD180, NINJ1, TNIP3, IFITM2, CCDC121, HCN3, PAX2, GPR161, H2BC13, CDC25A, FOXM1, SPC24, ICAM4, OLIG1, NEXMIF, COL9A1, DCX, SLC1A7,
CAPG, JHY, CDC45, TMEM144, TRIM7, GAREM2, ACOT1, NXPH4, BID, H2AC8, KCNH8, H4C14, FGR, EFNA4, ARID5B, SMIM24, TOX3, ESCO2, PCDHB6, PDK1, NUDT6, GNG4, SIM2, NIF3L1, RLN1,
ZNF558, HOOK2, SCN9A, SHROOM3, FABP7, HPS6, SHISA3, RLN2, LHX1, CLDN20, ILDR2, KIF4B, MAGEB6B, ATAD2B, TLR2, GBP7, PCDHB8, CIMAP1D, VIM, PLEKHS1, EMX2OS, AGPAT2, HOXD1, ITGA4, GBP4,
GPR84, GJC2, VSIG8, TNFRSF11B, GSTO1, DLEU7, PNMA1, MLIP, LORICRIN, FKBP11, BEST3, SLAMF9, MSTN, KIF18A, CKAP2L, POLR2A, EMILIN2, CYP19A1, SOSTDC1, CAPNS2, NUP93, TMEM26, TAPBPL, SLC26A9, IFI27L2,
FAM169A, SLC45A3, TP53I11, EEF1AKMT3, ENPP6, LAG3, NFXL1, UCMA, PHF11, TMEM102, HHIPL1, HCRTR2, IL11, ULBP1, CST7, BRINP3, ENPP1, PPCS, PROX1, NUDT12, SLC5A11, MARCKSL1, MIEF2, SYDE2, CENPE,
PCBD2, DACH2, NAALADL1, CDH15, STAT1, CREB3L3, GPR183, RGS9BP, SMYD4, UGT2A1, CHST3, PTPRC, CAPRIN2, GNG3, SPN, TGFB1I1, DUSP16, ADAMTS12, KLK8, PNMA3, PITX2, FGL2, H1-4, HYAL2, COL9A2,
ASPDH, SCML4, AP5B1, FIBIN, TMEM117, TMEM196, CLDN14, H4C13, ANXA5, ERICH2, PYHIN1, HCAR2, NDST3, PROB1, SPDL1, PCDHB14, CXCL11, CBX4, CLEC7A, CD8A, FCRL6, CKAP2, HOXC5, ATF3, FGF5,
FLNC, NUTM1, SEMA3D, CARD19, CASR, CD200, CCDC87, CTXN2, GCOM1, PARP8, ZC3HAV1, SLITRK1, FGFR4, FAM107B, TNFSF13B, TYMP, SULT2B1, TENM1, INSYN2B, DIAPH3, CCDC138, TRHR, FAIM2, ECE2, TMUB1,
PTGR1, IL25, CRYBB3, CELA1, AURKB, OXTR, ZNF250, SMOC1, ERAP1, SSPOP, MASTL, NFYC, AKAIN1, IFITM3, NCKAP5, POGLUT3, CLDN17, CFAP61, GALNT10, CRACD, MX1, H4C15, LINGO4, CHDH, IL27RA,
GTSE1, AVPR1A, IYD, NCAPG, SH3BGRL, ADAM18, CCL8, SCML2, LHFPL2, ZNF7, LCMT2, SLC66A3, HLA-DQA2, DTL, PLD6, KHDRBS2, HOXB3, VPS37D, MYBL1, ARMCX5-GPRASP2, DPYD, IL13RA1, VILL, RELB, PRKCQ,
OAS2, CLDN34, IFI27L1, LHX4, POU4F2, COL3A1, RAD21L1, OLFM2, GGT6, DLX2, KIRREL1, KLF14, BARX1, IFITM1, DRAXIN, TMC3, TNFSF8, HLA-DRB1, LCP1, NSUN7, MYMK, USP41P, ZNF202, DMRTA1, ESR1,
BCHE, KRT20, EYA4, H4C9, HOXC13, ASL, ABHD1, TENT5C, NCAPH, BMP4, GEMIN7, HLX, GNG11, AQP11, MACROD1, STMN2, ADCYAP1, NHS, EYA1, PPP1R26, TMC6, KIFC1, ESRP1, NKX6-1, FOLH1,
KIAA0825, TMEM130, SOX4, SLC27A6, KCNA3, CNTN6, IFNGR2, H4C5, RAD51AP2, PTPN20, EHD4, RASSF10, GFAP, NANOS3, PCDHB11, TFAP4, HLA-DQB2, HLA-DRB5, PTX3, GPR65, OLR1, MOB3B, IRX3, DYNLT2, OSBPL5,
KIF20B, H4C16, SYT15, SH3YL1, COL5A2, TPX2, CAST, MPDZ, H2BC4, CHRNB4, CD300LB, IL36R, NEUROD1, OASL, MAGEE2, PABIR2, ASAP3, IL17RB, TIGD4, FSTL5, HOXC6, TMEM200A, CHL1, SAMD14, TRADD,
DHRS1, CD36, KLHL1, HNF1B, TUSC1, ALX4, PLXNA3, CLDN8, PSME1, WNT3, FGF22, H4C2, USP29, STEAP2, THBS1, OR5AU1, ZNF136, RAB39A, MMP12, CHD3, DEFB136, SLC16A3, SLIT2, ATP8B5P, ERCC6L,
USP18, SCD, OTOGL, DKK1, CEP55, PPL, EPS8L1, SOX11, TUNAR, FIGNL1, STYK1, VAX2, SUMF2, MNDA, MMP2, MS4A1, SORD, PCDH19, CDKN2A, EN1, STK36, NTS, CDHR3, PAFAH1B3, ARPC1B,
ARMCX5, DSP, ATG9A, GINS3, DUOXA1, ANKRD34C, ANGPT1, ILDR1, MET, HOXC10, SKOR1, CXCL5, LHFPL5, CA13, BHLHE22, PRKRA, RGSL1, MX2, CNKSR3, H4C12, MRGPRE, H4C1, CREB3L2, CXCL6, CIMIP2B,
POU4F1, TAF4B, ACP7, L3MBTL3, GSX2, RDX, LRRN3, RAB32, MATN1, RPRM, SILC1, ADAMTS19, WT1, TAGAP, TRPC5, PTGS1, CD74, PCDH15, DLX4, PBK, TIMP2, XIRP1, SLC27A2, FGD4, PCDH10,
RHOV, MSRB2, LBX1, BRS3, MIR22HG, LRFN1, TERT, WDR5B, WLS, SMC2, H2BC7, ADAMTS6, WDSUB1, TCP11L1, RAG1, GPRIN1, PRRG3, C1QTNF6, P4HA3, CCL3L3, HLA-DQB1, GJB4, SGO2, HLA-DRB4, ORC1,
PRR13, CAND2, HOXB2, RASL12, NKX2-2, ECT2, SPATA1, CNPY1, ZFP92, GPR101, STXBP6, ONECUT2, BRCA1, DUSP23, HOXC8, SCCPDH, ATG9B, ITK, ZNF711, IGF2BP3, DCT, ARL10, GGACT, H2AC19, EFR3A,
PKDCC, CFAP251, GGN, KIF7, USP51, NKX2-3, GPR15, ENKUR, SIGLEC5, SP5, LMX1B, NHLH2, RBBP8, HDAC1, HOXB9, CTSE, ASF1B, COL2A1, TMEM86B, SKIDA1, MAGED2, HOXA2, SLC44A4, SNX12, ARL11,
HYAL3, ALDH1B1, PCDHB5, SLC16A14, LRCH4, BFSP2, TMEM200C, ITGAX, PCSK1, TRAV5, MAP7D3, HOXD8, DSC1, WDR6, RDH12, RS1, MYL6B, RND1, DLL3, MAGEL2, HPGD, SLC39A4, EPB41L4B, PLXNB3, SLAMF8,
CKS2, CHP2, HEXIM2, CBX8, H2BC21, KDF1, CATSPER3, SPATA32, GABRE, CYB5R1, FGF10, B3GNT4, PYGO1, SERPINC1, BAIAP3, ISLR2, CDCA2, HOXB13, TEDDM2P, NKX2-8, CDC50B, TLX2, CCL3L1, GALE, KLRB1,
CIDEA, NFE2L3, CCL4L1, RNASEL, BEND3, SPINT2, HIPK2, ZNF367, H4C11, NOX4, ABCA7, GRK4, GPR50, SLC5A5, RBX1, ABCB10, TMEM182, IRGM, IGBP1, LAD1, LCTL, CTSS, CXXC4, COL5A3, IRX2,
H2BC10, PLPP2, IFIT1B, NRIP2, PABPC1L2B, PPP1R17, PRR19, LRMDA, TRIM56, ST14, RUNX3, OPRL1, CPOX, DCAF12L1, NKAIN3, SPAG6, HOXC4, PTPDC1, AFF2, SLC2A9, AFMID, TDRD6, CPXM2, CCL18, LMNTD1,
FGF23, PCDHB2, SOX3, CNMD, FKBP1B, KLHL14, NPR2, IL7R, NKPD1, CCL3, LY9, PPP1R3E, HOXB5, GREB1L, DMRT2, TWIST1, AMN, IGBP1C, CCR1, KIF2C, CYP4X1, DGKK, CKS1B, RGS13, TDRD5,
ECHDC2, GUCY2F, SULF2, CILP2, RANBP17, PKD1L1, PTPRO, ESD, ISM2, TRPM8, DSE, PLCZ1, BTC, PAX1, KIF11, CD22, EFCAB9, KRT1, ABCA8, IFI44, MMP11, HOXB6, FBN1, MORC4, CYP27A1,
POLR2M, HOXA7, FOLH1B, OLFM3, ANGPTL3, POU6F2, NGB, MLKL, DNAH8, LRRC55, KHDC1L, LGALS3BP, DCDC2, DDX60, CYP26B1, RASEF, CDC42EP1, FGD3, HOXC9, IGSF10, MGAT4C, DSG2, RAD18, PCDH20, CYB5R2,
FAHD2B, GSX1, MAGEB1, GLRA3, CYP39A1, GP9, DPYSL5, GDF7, LYZ, DGKA, ITGB3, DPYSL3, CITED2, CFAP299, TEDC1, CUBN, MTCL2, ATP6V1B1, TUBB2A, GAPDH, ISL2, TAL1, KAZALD1, HOXD9, PLSCR5,
ATP4A, ZBTB32, H4C4, CDH18, FAHD2A, HBQ1, PCDHB4, MEX3A, KIF26B, E2F2, HLA-DQA1, NRN1, GLIPR1, H2BC6, H1-3, TCEAL9, WDR62, SAT2, PCDHB3, ARMCX4, PRSS16, HOXB8, GPR135, PRIM1, EMX2,
DMRT3, PCDH11Y, CCDC158, TMEM171, CDH6, PCDHB15, H2AC4, AHRR, KHDC1, LANCL2, GUF1, PLIN5, SLC25A24, CHTF18, POF1B, AHI1, MBLAC2, CDH22, MIF4GD, TSPAN6, STK33, GALNS, TUBB2B, LPO, RGS19,
CCDC177, GLRX, PINLYP, TMEM210, MAB21L3, CDCA7L, SLC68A2P, ARHGAP36, RECQL4, SLC1A6, CDKL1, CD82, CNRIP1, VWDE, CRACR2A, KNDC1, MRAP2, COX6B2, SYCP2L, ARHGEF37, POLA2, CDC20, MC2R, ZYX, SIX6,
CCDC166, GPRIN2, FOXA1, A2M, TEX9, PGC, S100B, DCAF12L2, MYZAP, RASSF8, RBM11, SLC35G2, PRDM8, PCDHB13, H4C8, BHLHE23, ULBP2, VWA5B2, HCAR3, ACOT2, SIGLEC14, TRIM17, TESPA1, MSRB3, LHX5,
MEG8, SLC6A5, LIN28B, RPS6KA6, HOXD3, NELFB, STK3, SLIT1, GPR45, PRRG1, RIBC2, IRF7, SLC34A3, COL6A2, OAS1, H2BC8, HAVCR1, HLA-DRB3, MAB21L2, RAD51AP1, CHIT1, DUSP15, TTC28, TRPC7, TONSL,
SYP, COL9A3, SCO2, CAPN12, PIK3C2G, HOXA5, IL12RB1, ITGAD, RAB44, CYP2D6, IFI27, ARRDC1, POU4F3, KRABD5, CYBB, ONECUT1, N4BP2, HTR2C, MAGEB2, AHNAK2, DNMT3L, XPNPEP2, PRDM12, TMTC4, NFYA,
MINAR1, MAGEB4, CCL4, PRR11, HOXA1, SHOX2, HOXA3, MTA3, LRRIQ1, AURKC, RNF217, PARPBP, SLC13A1, TNNT2, SIGLEC1, ENPP3, MAP3K21, CD33, GABRA5, VWA5A, CDCA3, CYP2D7, FKBP7, SCTR, SERPINA3,
SYT15B, TMPRSS5, FAT1
